CRCGN010_HEPG2_24H:K07
Homo sapiens, Harmonizome dataset Carcinogenome Chemical Perturbation Carcinogenicity Signatures

vorinostat 20.01 um perturbation at 24 h in HEPG2 (Carcinogenome)

Set type: small molecule perturbation
Association: gene-small molecule perturbation associations by differential expression of gene following small molecule perturbation
Measurement: gene expression by L1000 assay

Increased expression (1000):
POLD4, LSR, ZFP36, MCOLN1, DNM1, STX1A, ALDOC, H2BC21, FOXO4, ZDHHC6, TBC1D10C, ST3GAL5, PLA2G15, SKIC2, PIK3R4, PTPN1, CCND3, ABCF3, ALAS1, DFFA, HSPA1A, H2BC12, STIMATE, AMDHD2, TAC4,
ARFIP2, CIAO3, CARMIL1, RPS6KA1, HMG20B, TCEA2, PPP1R13B, EGR1, STUB1, NR1H2, NIT1, ADRB2, GNAI2, TMEM50A, DNAJB2, DNAJB1, LRPAP1, NUCB2, BCL7B, CDC20, PPARD, MALT1, STXBP1, SLC25A4, CAB39,
FCHO1, CGRRF1, CORO1A, RMC1, ATG2A, CEBPZ, DHX29, LGMN, TERF2IP, NUDT9, MYLK, TMCO1, NOTCH1, SCYL3, ABCC5, UBE3C, SQSTM1, UBE2L6, GET1, CCDC92, AARS1, PDE6D, RFNG, CYCS, SPSB3,
ATP6V0B, CASP9, STAT1, H1-2, YPEL5, HAT1, IGFBP3, CDPF1, POLG2, SEMA6C, TIPARP, GRN, ATP6V1E1, HSPA1B, DHX16, CALM3, SDK2, CBR1, YJU2B, BORCS6, APBB3, SPEG, SLC8B1, CDK7, APBB1,
SMARCD2, NFKBIL1, TLK2, RPS6KB2, TRAPPC6A, TSPYL2, RSU1, RHOT2, ID2, TLE6, NPC1, KCTD5, HMOX1, ATP6V1D, ARHGEF18, KCTD13, PHF1, PBXIP1, BNIP3L, ANO10, RNF40, KDM3A, H2BC5, GTF2A2, MLLT11,
DHDDS, OSTM1, ATP6V1H, FKBPL, CTR9, GABARAPL2, RRAGC, WDR19, GFOD1, RND1, UNC93B1, CSRNP2, SCPEP1, TNFSF9, MBOAT7, DUSP6, H2AC6, SLC25A44, TEX2, SLC46A3, ORMDL2, PRKCD, GBA1, VAMP7, INTS3,
CYP21A2, TTC1, TBXA2R, PARP6, SLC2A6, ULBP2, AP5Z1, UPF2, TAF1C, ZBTB48, PLCH2, TRAFD1, H2BC4, CHERP, NME7, GRWD1, CNPY4, KIFBP, NUP133, ATG4B, DOK7, FRS2, PRR15L, WDR47, FBXL12,
DYNC2I1, TMEM59L, PIK3R3, UNC45A, GCDH, ZNF646, CXCR4, RAB21, MAPK8IP3, RB1CC1, BAMBI, SKIC8, BPHL, RBKS, RTN2, GRINA, USP20, AHDC1, ZNF205, HPS5, GNB5, SUPT5H, SNIP1, GNA11, WFS1,
PRUNE1, UFD1, PAFAH1B3, ICAM5, MSH5, SDF2, PPP1R16B, MICA, ZNF34, CLEC16A, ZCCHC14, ABHD4, CYTH1, TTLL3, GOLGB1, CHMP1A, CLCN7, CYP11B2, MAMLD1, HPCAL4, ACTR5, MAP3K3, PI4KA, IQGAP1, WHR1,
FGD6, AAMDC, POLR1A, ZFC3H1, IL17RA, CCDC28A, STAT3, COG4, MNAT1, NECAP2, CYB561, TYW2, PPFIA3, SAP25, SETD1A, HSD17B10, TOMM40, SETD3, SGSM3, MAGEB2, HINFP, MVD, CALCOCO2, PLCB3, TXNL4B,
RUSC2, IQCC, PCMT1, GADD45B, IFT27, ACTR6, SAP30L, MKNK1, ATP6V0D1, UBN1, AP1B1, TKTL1, SNAP29, NLRP2B, SNAPC2, GOLGA7, CYP17A1, PSMD2, TBC1D15, TRIM11, CD81, NFS1, ROBO3, ELAVL3, AMN,
SPI1, RASA4, ARID5A, EFL1, CLPTM1, FAM117A, KIF5C, GNL1, PHKG2, PSMA5, GET3, RBBP5, MAST3, SIGIRR, NUP93, CAP1, LDHC, ABHD6, SLC9A1, CDK11A, WDR37, UBTD1, UCN, RECQL4, TBPL1,
DYRK3, LCMT1, RING1, POLM, ARVCF, ABCA7, RAB4A, AKAP8L, HSD17B14, FASTKD5, ARHGAP25, PLPPR2, ERCC2, HDHD5, GTF2F1, TDRD7, PLPP6, WIPI2, ROM1, ADGRL1, HECTD3, GM2A, TSC22D4, SHARPIN, RUBCN,
SH2B1, ZFTRAF1, EBNA1BP2, ESS2, MUC3B, ATP6V0C, PIGQ, LAIR1, BCR, MARK4, DAPK3, RASGRP2, FTSJ3, GPN3, GPR162, RASA4B, PXMP4, RRS1, UEVLD, SIN3B, BIN3, USB1, TCF15, ROGDI, RAB11FIP1,
SH3BP5, EML1, REEP2, H2AC7, PITX3, PICK1, CDC25B, CPM, EAPP, FIG4, AGL, ARPIN-AP3S2, IP6K1, TP53BP1, CACTIN, GPR137B, SAP130, THEMIS2, NPL, LDB2, HPSE, VPS8, RTF2, PER1, GPATCH1,
MADD, RARS1, CDK5RAP1, KIF2C, SF3B4, CYP46A1, TRAPPC14, DMAP1, MBD1, LRCH4, DCAF6, SMYD3, CSPP1, SMIM44, YY1AP1, MMUT, INTS1, TUT1, PRR14, PTP4A3, CIC, GNAI3, HTRA1, FPGS, ITGA7,
PAOX, PITPNM1, PREPL, MRNIP, SUGP1, KHDC4, TMEM50B, UBE4A, DGCR6L, PLA2G7, PLXDC2, MAPK8IP2, SIRT7, MYLIP, SAFB2, RIC8A, H2BC9, NAB2, MAP2K2, PRR13, IER2, CEP15, TUBG2, TM7SF2, LIN37,
CNNM4, VAMP4, MAP7D1, TUSC2, SYP, HIBCH, TARS2, DTX2, PLK3, TSPAN3, H1-10, TNRC6B, MORN1, GABRD, SMTN, NPIPA6, PARD6A, MAP1LC3B, MYO9A, CSNK1G1, GAL3ST4, NTRK1, MAPK3, KIAA0040, ARL3,
UBE2W, ZMIZ2, ZKSCAN4, GRAPL, SLC9A3, TSC2, SLC26A6, PPP1R10, H2AC25, LSM14B, TECR, LZTR1, PAF1, KLHL24, IDUA, LUC7L, SLC4A1AP, TNFSF12, SYF2, ACTR3B, CLDN9, GPAA1, CCDC71, ANKRD11, EPN2,
NPRL2, ALX3, ZDHHC11B, BBS4, RBM6, LMBR1L, GNS, WDR62, DNAJB4, HDAC7, PRRC2A, ASB6, EXOSC4, IRF3, FOXO3, ELL, TJP3, BCAS4, MICALL2, CYTH4, BBC3, DOK3, CATSPER2, ABHD8, CCNA1,
FBXL18, CYTH3, CEBPE, ATP6V0A1, ACAD10, STX7, INTS5, TRIM23, SHC1, SLC38A12, DNASE1L2, TRIM45, ENPP4, AMPD2, ZNF696, KCTD17, WDR73, GNG7, CARD10, P2RX1, PDE1B, TRAF6, INPP5K, DPF1, ALKBH1,
NOX5, SFTPB, MAP1S, UNC119, MSRB1, ZNF212, TCFL5, PIK3R2, UNC13A, CYP2A13, LOC112694756, ADGRD2, NOSIP, PEX3, FAM174B, PNPLA2, DGAT1, INSR, PEX16, MAN2B1, FBXL6, YIPF1, GSTP1, CLN3, MTMR14,
RASSF7, HS3ST2, TEAD3, CREG1, TNFRSF13B, DDX27, FURIN, ACBD4, MMP24OS, PMP22, TSNAX, IRF7, H2AC19, IDI1, ARHGAP29, PPIP5K1, TPMT, PRPF18, UBL5, LTA4H, ANKHD1, CACNA1B, SMPD1, CLDN7, TRPM4,
H2AC11, GJA1, ARHGAP8, ZBTB22, EZR, OGA, HMX1, ATP1B2, ABCG1, LTB4R, WNT6, OSBPL11, PIAS3, SLC2A5, PRX, KANK3, PHYHIP, IPO13, CNTN1, ARAP1, CELF3, CDK2AP2, NRDC, TPST2, COG7,
OSR2, MLF2, DZANK1, PPY, STX12, TSG101, DRC9, SSTR3, GIT1, PIP5K1C, MTCH1, GDAP2, DHX58, CCIN, TIMP2, NPHP4, GIPC1, MAP3K10, MYL10, GALNS, RNF13, FAM168A, DUX4, MAPK9, TUBA4A,
GINS4, DOC2A, HAND2, NPHS1, OPLAH, MAPRE3, ATP10D, RHOG, VPS35, MED15, SNN, TAOK2, WDR44, PRKCZ, ARHGAP33, CD53, ARFGAP1, PSENEN, INTS8, BOLA1, SHOC2, NXPH4, CDH15, FBXO2, LSG1,
TMEM134, ZNF500, NDUFV1, TBL3, ULK1, IKZF1, CATSPERH, CALHM2, ZNG1A, KIFC3, ARC, DAG1, RER1, WBP1L, PDCD6, VPS9D1, SNTA1, FZD2, KRI1, ERCC6, UBE2S, PKD1, CORO1B, MACO1, CCNF,
CYB5R1, SMARCD3, ADRA2C, ABHD17A, GBX1, TRIT1, COLQ, FAM110D, HLA-E, CITED2, PDCD1, EXTL1, GUCY1A2, TRABD, ZNF281, TBX19, MPHOSPH8, KLHL26, TRIM62, BBS10, PLD2, OPRD1, SIRPA, DMPK, NTSR1,
TRIM37, TRAPPC3, CALM1, OSGIN1, MEGF6, ACD, C2CD3, CLCN1, UAP1L1, STARD3, CCL3L3, ODR4, CMTR1, NELFE, MUTYH, PPP2R2D, GNB1L, ETV7, DOHH, TMEM35A, TSPYL5, CHST8, IFT140, BCAS2, KCNJ5,
KDM5A, GSTT2B, ARF3, PSPN, RNF25, CUL9, SYT12, RLF, CCS, HOOK2, KLHL36, E4F1, CDKN2D, FKBP6, SRP54, STK38, ICAM1, ALPG, SPSB1, COPE, NSUN5, TRMT2A, TCN2, POP5, GJC2,
H2AC4, AKR7A2, SEC31B, CBX4, GCC1, ZNF224, DNM2, DDN, MXI1, JCAD, RASL12, ANKZF1, OPTN, GRK1, ACOT7, TKT, ACOT8, WASHC5, LDHB, KIF17, RPS6KA2, CALCOCO1, ARSA, ZNF322, EDC4,
APP, RB1, DNTTIP2, LTBP4, LSM1, IZUMO4, TRIM68, LYSET, KLHDC4, OTUD3, DNMT3A, PRAF2, OCEL1, DDX10, RPS6KB1, PRKCB, IER5, MARF1, CEP70, PCDH1, ETV6, RNMT, SLC52A2, NME3, SLC27A6,
FOXC1, ICE1, IFT57, UBR7, TAX1BP1, EMD, TCAP, NDNF, HPCA, KIF3C, ACTL8, THRA, H2BC11, CBX7, RAP1B, EGFL7, RNF216, DRC11, ZSCAN32, KHDC1L, BAZ2A, LDHD, LEMD3, APPBP2, LPAR2,
GPC1, FABP3, TDP2, SH3BP1, MAGEA8, ING1, SH3D19, UBXN1, OSBPL1A, GSDMB, KIAA1614, GGA1, VRTN, CCN5, NPDC1, RSF1, SLC2A11, TPSD1, YTHDF1, RAPGEF4, PTAFR, DSE, COX7A2L, ATG101, CYP11B1,
H2AZ2, ACP5, SLC17A7, ERC1, EVX1, OSER1, SAPCD1, BAK1, SULT4A1, TUBB4A, ADIPOR1, KCNA2, NOC2L, INKA2, MSTO1, RPS6KC1, CDC45, RUBCNL, RAB11FIP5, SLC9A5, MEF2D, PSMD12, SLC12A9, ABHD11, PIAS1,
DRAP1, LTA, CRYZL1, APH1B, ADRA2B, GAS6, RASAL1, TCEAL2, DKK3, CACNA1H, RUNDC3A, PRKCG, LMF1, KRT3, PMS2, ZNRD2, IFT88, TNFRSF14, HABP4, PI4K2A, INPPL1, NHERF4, EGLN2, STXBP2, LRRC14,
SLC50A1, RPA3, EHMT2, LAMC3, SEPTIN5, ZSWIM8, INPP5J, ZBTB17, TUFT1, NCDN, HERC5, SLC6A7, CEP131, LILRB1, ANGPT2, TOM1, DHX57, OAT, CTDP1, OXCT2, GDE1, ATG12, NOL3, RDH5, MARCHF2,
RAB29, PPP2R5B, ZNF143, HEY2, TESK2, PSMD9, UBA7, PDZD7, DIPK1A, PCYOX1L, TRMT1L, GTF2B, SZT2, ZDHHC13, FHIT, RIMS3, ARHGDIG, PPIE, LOC102723713, WRAP73, KHDRBS2, TREM2, PANK4, TRIP10, TPST1,
RSRP1, METTL25B, MUS81, CD22, KATNA1, BEST1, FBXL15, FUZ, SENP2, NCAPD2, BIRC7, LGSN, PALM, HAGH, SUPT4H1, HIF3A, ZW10, GDAP1L1, SPTLC2, PPP1R11, LILRB4, IFT38, SFRP4, IKZF4, UTP6,
PFKM, ARL8B, FBXO3, PCSK1N, POLR2J3, RGPD1, GPHRA, CPT2, BCL2L13, RBM8A, ITGA5, TRNAU1AP, ANKMY2, FAM50B, KCNQ4, CLSTN3, AICDA, FBXW7, CRYGC, PAPSS2, SH2D3A, CD180, CKB, EFNA3, ADAM11

Decreased expression (721):
HMGA2 GDF15 KEAP1 ETFB MYC CDKN1B PLEKHJ1 PGM1 CRYZ RPIA DSG2 SLC5A6 FOSL1 PCBD1 PSMG1 PLOD3 NFKBIA LSM6 CCDC86 DERA CNDP2 TIMM9 DHRS7 RRAGA FBXO7
PCCB TRIB3 UBE2C SLC25A13 SCCPDH ECH1 DCTD POLE2 ADI1 CCNA2 SUV39H1 CDK4 NNT PROS1 GLOD4 IGF2BP2 PCK2 LOC124907782 CCNB2 TLCD3A CDK1 SQOR B4GAT1 SACM1L TMEM109
RAP1GAP ITGB5 RBM15B MRPS16 ENOPH1 LPGAT1 CD320 TSPAN6 CDK6 TNFRSF21 CLPX TCERG1 FXN SLC35F2 TSPAN4 MAPK13 ITIH2 AMBP PGAM4 PHF2 PLK1 MRPL19 PTPN3 LRRC41 FIS1
AHSG SENP6 IGFBP1 NFE2L2 STAP2 INPP1 TM9SF3 ANXA7 MRPL12 GTPBP8 GAS2 MICALL1 APOA2 APOH FHL2 TXNDC5 PDLIM1 DECR1 CHEK1 PPP2R3C SPAG7 PYCR1 ANP32B TMEM97 CNPY3
ASGR2 TLE1 FAT1 SYPL1 ACOT2 PYGL STAMBP NCK2 PAICS SLC7A5 TPM1 TIMCC ZNF586 TATDN2 BDH1 ASPSCR1 MAP3K4 SCRN1 CRTAP APOB SERPIND1 SERPINC1 VDAC1 TOP2A USP22
MAPK1IP1L PSAT1 TCTN1 AURKB TP53 HIF1A TEAD4 MGST2 ZNF274 XPO7 GLRX HADH SPTAN1 SERPINA7 ASGR1 ZBED1 F5 TXNRD1 GOLT1B ERBB3 NUP88 NRIP1 SOAT2 TF UGDH
SLC2A1 HDAC2 IPO5 NR2F6 EXOSC8 FOXM1 PECR CCND1 ORM2 CASP3 S100A13 SHMT2 POLR2I MBL2 GBE1 A1CF MBNL3 ANKRD44 GNAS NUP85 DCK C5 TFDP1 ERBB2 CLN6
RBP4 DEAF1 PACSIN3 MZT2B RABEPK TIMELESS KIF11 TNS3 GNPDA1 SRMS IARS1 URM1 CPB2 PSMB10 INHBE CASC3 DCPS NUP62 NSD2 FAM216A KANK1 SOX4 ZWINT ANXA6 ALDH18A1
MAP4K4 XIAP IL4R TCEAL4 NDUFB2 OXCT1 GTPBP6 NUP54 UBE2E3 SERPINA1 CPNE2 PDIA5 PPARG MANEA HNRNPA3 TIMM17B PHOSPHO2-KLHL23 APOC3 SLC2A2 NETO2 PFAS SLC20A1 IBTK TRAM2 PMF1-BGLAP
OXA1L GNG4 ATP7B MTR VGLL4 SIAH2 HPD AKT1 LYZ ATIC PCNA AGMAT PON2 COPS7A PRDX4 AURKA COA3 LYRM1 RCN1 IFRD2 CEBPA MZT2A MORC4 SPRY2 MRPS7
HSPD1 LRRC61 TRIB1 RAB11FIP2 MATN3 CCT7 MLH1 DMAC2L NCOR1 MRPL23 HTR1F NIT2 ADORA2B ITGAE CASD1 GSTO1 FBF1 NFKB1 RFX7 ASCC3 GPX2 ATF5 VOPP1 CDK2AP1 PLK4
HACD3 MBNL1 RAD23B STK25 HSD17B11 PEG3 NSMAF SOX5 COL18A1 CARS2 TTF2 UFM1 PRPF4 SPAG4 ECPAS SERPINA10 ENOSF1 WSB2 TMA16 TTC19 TXNDC15 ABCE1 CTPS2 DNAJA3 PPM1H
TOR1A MTMR2 FAIM NEK3 GCHFR APOA1 ZFY G6PC3 MEX3C RELN CHD1L CCNJ SUMO4 PUF60 CTSL ANKRD10 PSMA3 HGSNAT ZMIZ1 DTL PPIP5K2 RCL1 MAT1A ITPRID2 BNIP3
MRPS2 TMPO ATXN10 MAD2L1 CTDNEP1 SINHCAF CLDN1 IRAK1 GFPT1 APOM PTER SETMAR WEE1 LARS2 SREK1 FBXO5 QPRT SNRPA OGFOD3 TPGS2 MTA1 MPDU1 DUT SLC25A15 S100A4
MRPL42 VAV3 ZCCHC8 CHMP4B CYP1A2 TMEM258 SH2D4A CD1B FGFR4 IGSF1 CHFR KIF15 ENTR1 SLC35D2 DEK STEAP1 SERPINF2 TGFBI PFN1 YBX3 CAMK2N1 PNO1 MCM5 P4HA2 F7
VIL1 ANAPC1 LRP12 ACAA1 HEATR1 HMGB2 RPS6KA3 NME1 NME2 SLC30A10 SERPINA6 HOXB9 MGMT UTP20 LSM7 ZMYND11 CD1E CD99 SP3 UFL1 DENND1A DUSP3 HMBS STMN4 NIPSNAP1
NCSTN SMC4 HSPE1 DDX3Y CA9 VRK2 URB2 IL32 PTPN9 ZFP69B SEPTIN8 SEC23A LAMC1 CHURC1-FNTB CASP8 SPATA20 CNIH1 FST S100A9 MVB12B NLE1 EIF3J ABCG5 TIMM13 TUBB6
CMAS KDELR2 MTTP ARMCX5 TTR TRAF1 DENND4A QTRT2 ACY1 NR1H4 BUB1B CASK STX17 NT5DC2 SORD FGA DUSP9 EPB41L4B FERMT1 CAPNS1 ADAMTS3 ASB9 HEBP1 TYMS GUCY1B1
NOP14 STOML2 OTUD4 CTNNA3 SLC7A1 SLC27A2 CDC25A SSUH2 PRPSAP1 FOXE1 MARCKSL1 CHPT1 CCDC59 FAM169A PRMT1 DPP3 RAB33B PPIC MINDY1 GABPB1 SOBP F9 ELOVL2 TMED5 LMNB1
CNPY2 NENF BCOR CA5A DLGAP5 ZNF134 KCTD15 PPP1R8 WDR33 CDC73 CAAP1 KCNK12 SMIM10L1 RAN HOXA5 NID1 UFC1 SPIN2B PXDC1 BMX ACOT9 A2M CKAP4 SAA4 POLR3D
ABL1 KATNBL1 U2SURP DLK1 SPTLC1 C4BPB TAL1 CD36 GRID1 TMEM11 ALG5 HGD APLNR DHFR TUBGCP3 STATH SPRY4 IGF2 FKBP10 FBXW4 CHAD EIF4E AASDHPPT STAG2 TM4SF1
ANK1 USP7 IFNGR2 THOC1 PHF14 HNRNPA2B1 DYNLL1 CPNE1 DUS1L MINPP1 PRRC2B MSRA BLVRA AIMP1 PRKAB2 PLOD2 SECISBP2 BORA DEPDC1 GLDC COL2A1 PARVB GPX3 DCAF17 NLRX1
CHST10 RBFA NANOS3 MORC3 CDT1 SNRPF ATP5MF HMGN3 SH3BP2 PPIB FCGRT GPC3 ENO3 PDGFA CTBP1 PRCP WDR12 ZFHX3 SPC25 TRIM10 FARP1 REV1 RBM7 SERPINH1 TM4SF5
PYROXD1 PRPS2 ZNF518A PCIF1 ZFX ATP5MC1 PHC2 ELAVL2 CCNT2 NAB1 BLOC1S1 MAPK6 ACOX1 AVEN USP9Y TDP1 SLC27A5 RNF128 TRPC3 ALDH5A1 ALCAM MYBL2 PHF11 MRPL58 YWHAH
P4HA1 GUF1 ATP5ME SNX5 UBA5 SLC17A6 RCBTB1 MPRIP KAT5 LMAN1 ASAP2 FASTKD2 ANXA10 SDC2 KIF18B CYP1A1 SEPTIN9 GPHN MYD88 CERS2 CRYL1 TSEN2 GCFC2 RAB14 EML4
LARP1 RCC1L UBE2E1 ZNF367 PDZK1 RBX1 CCL13 NES ALDH3A1 GNG10 BMP4 TXLNG BANF1 HIPK2 NUP210 PDGFC FCER1A HNRNPD SLC16A3 TRAF3 GAR1 PPP4R3A IVD SIGMAR1 SLC9D1
FEN1 YARS2 RBMX MEOX1 ENOX1 HLF SLC35G2 ROBO1 RIPPLY3 MTO1 ZCCHC10 PDE10A SGSH AKR1D1 CCL11 POLA1 DHX32 DAZAP1 PFKL OIP5 KIF4A ID1 KLF1 SLC7A11 NUDT15
CSPG4 PPP2R1A PLPPR1 BRD3 HBQ1 MTHFD1 METTL8 PIEZO1 ISOC1 ZIM2 IMP4 TMEM123 SNX17 DBF4 CERS1 MSANTD2 ANXA4 GINS2 MRPS18B ADH6 SUCLG2 DNAJC9 AGA ANXA5 PROSER1
PLIN2 SLC43A1 MINDY3 SLC35B1 CERK HKDC1 SULT2A1 POLR2D TLK1 APIP RCAN3 PUM3 APOBEC3C PTMA ADSL GPRC5C MANSC1 ACAN CCL15 GNG5 NCAPH
